Set: fluphenazine-2697
Species: Homo sapiens
Database: Harmonizome dataset CMAP Signatures of Differentially Expressed Genes for Small Molecules
Set type: small molecule perturbation
Association: gene-small molecule associations by differential expression of gene following small molecule perturbation
Measurement: gene expression by microarray

Increased expression (97):
FCMR MTUS1 AKAP5 MTAP CCN3 IFI6 TBR1 SNTB2 QSER1 GRK4 GABBR2 KCNE2 SEMA6A ZNF500 NCKAP1 MYBPC2 KCND3 ALLC CALD1 IBA57 SULT1C2 RFC1 LOC57399 SGK1 IL24
CABP1 HSD3B1 ZXDB RGS14 KCNJ13 FUT6 PHF24 SDHB BAIAP2 ANK2 HDAC7 SRC GAP43 TCAF1 CLCA2 LILRA2 PTGDR ITIH4 GAST ATP2B2 ARC AZGP1 ALDOAP2 NRG2 RGS4
TSBP1 IL33R CNKSR2 DRD2 SOX5 PARP3 SRD5A2 BMP8B TGFBR3 CDH4 SLC7A8 TCF7L1 TAAR3P TESK1 RHOB CD226 EMID1 ANKEF1 CPT1A TMPRSS4 APPBP2 HOXD13 FDXR ANTXR1 IL1R1
CTRC APBB2 CCDC40 JHY TMEM140 B9D2 PHTF2 TNFRSF11B CHGA PRKAR1B GULP1 SMAD3 F2RL2 PPFIBP2 ARHGEF10 FLJ11292 CDH10 PRPH FOXG1 DNAJB2 SPARCL1 COL1A1

Decreased expression (98):
- ACVR2A (activin A receptor type 2A)
- AGPAT4 (1-acylglycerol-3-phosphate O-acyltransferase 4)
- AHDC1 (AT-hook DNA binding motif containing 1)
- ANKRD55 (ankyrin repeat domain 55)
- AP5S1 (adaptor related protein complex 5 subunit sigma 1)
- APOLD1 (apolipoprotein L domain containing 1)
- ARL15 (ARF like GTPase 15)
- ASPSCR1 (ASPSCR1 tether for SLC2A4, UBX domain containing)
- ATP8B2 (ATPase phospholipid transporting 8B2)
- BAHCC1 (BAH domain and coiled-coil containing 1)
- BDKRB1 (bradykinin receptor B1)
- BTBD18 (BTB domain containing 18)
- CBLIF (cobalamin binding intrinsic factor)
- CD1D (CD1d molecule)
- CD3D (CD3 delta subunit of T-cell receptor complex)
- CHAC1 (ChaC glutathione specific gamma-glutamylcyclotransferase 1)
- CHRNA10 (cholinergic receptor nicotinic alpha 10 subunit)
- CIDEC (cell death inducing DFFA like effector c)
- CLIP2 (CAP-Gly domain containing linker protein 2)
- CNNM1 (cyclin and CBS domain divalent metal cation transport mediator 1)
- COX6A2 (cytochrome c oxidase subunit 6A2)
- CRYGC (crystallin gamma C)
- CSF3R (colony stimulating factor 3 receptor)
- DOC2A (double C2 domain alpha)
- DOLK (dolichol kinase)
- DPEP2 (dipeptidase 2)
- DSCAM (DS cell adhesion molecule)
- DTX2 (deltex E3 ubiquitin ligase 2)
- FAM114A2 (family with sequence similarity 114 member A2)
- FCGR1A (Fc gamma receptor Ia)
- FGF6 (fibroblast growth factor 6)
- FSTL3 (follistatin like 3)
- G0S2 (G0/G1 switch 2)
- GATA6 (GATA binding protein 6)
- GNL1 (G protein nucleolar 1)
- GPATCH2L (G-patch domain containing 2 like)
- GRB7 (growth factor receptor bound protein 7)
- H1-4 (H1.4 linker histone, cluster member)
- H2AC14 (H2A clustered histone 14)
- H2AC17 (H2A clustered histone 17)
- HAMP (hepcidin antimicrobial peptide)
- HPSE (heparanase)
- HSD3B2 (hydroxy-delta-5-steroid dehydrogenase, 3 beta- and steroid delta-isomerase 2)
- HSPA1L (heat shock protein family A (Hsp70) member 1 like)
- HYMAI (hydatidiform mole associated and imprinted)
- IBSP (integrin binding sialoprotein)
- IFNA14 (interferon alpha 14)
- IGFBP2 (insulin like growth factor binding protein 2)
- IL1B (interleukin 1 beta)
- IL1RAPL2 (interleukin 1 receptor accessory protein like 2)
- IMPACT (impact RWD domain protein)
- IPO8 (importin 8)
- ITGA10 (integrin subunit alpha 10)
- KDM7A (lysine demethylase 7A)
- LHPP (phospholysine phosphohistidine inorganic pyrophosphate phosphatase)
- MDM4 (MDM4 regulator of p53)
- MLPH (melanophilin)
- MMP9 (matrix metallopeptidase 9)
- MTARC1 (mitochondrial amidoxime reducing component 1)
- MUL1 (mitochondrial E3 ubiquitin protein ligase 1)
- MX2 (MX dynamin like GTPase 2)
- NCS1 (neuronal calcium sensor 1)
- OLR1 (oxidized low density lipoprotein receptor 1)
- OXCT2 (3-oxoacid CoA-transferase 2)
- PLA2G15 (phospholipase A2 group XV)
- PMP22 (peripheral myelin protein 22)
- PRDM12 (PR/SET domain 12)
- PRSS12 (serine protease 12)
- PSKH1 (protein serine kinase H1)
- R3HCC1L (R3H domain and coiled-coil containing 1 like)
- RNF25 (ring finger protein 25)
- RTL8A (retrotransposon Gag like 8A)
- SLC22A14 (solute carrier family 22 member 14)
- SLC22A5 (solute carrier family 22 member 5)
- SLC25A10 (solute carrier family 25 member 10)
- SMPD2 (sphingomyelin phosphodiesterase 2)
- SMUG1 (single-strand-selective monofunctional uracil-DNA glycosylase 1)
- SPATA2L (spermatogenesis associated 2 like)
- SSBP3 (single stranded DNA binding protein 3)
- SYNPO2L (synaptopodin 2 like)
- TBKBP1 (TBK1 binding protein 1)
- TBXAS1 (thromboxane A synthase 1)
- TFAP4 (transcription factor AP-4)
- TLR8 (toll like receptor 8)
- TMA16 (translation machinery associated 16 homolog)
- TNFRSF14 (TNF receptor superfamily member 14)
- TNFSF9 (TNF superfamily member 9)
- VN1R1 (vomeronasal 1 receptor 1)
- WASF3 (WASP family member 3)
- WT1-AS (WT1 antisense RNA)
- ZKSCAN3 (zinc finger with KRAB and SCAN domains 3)
- ZNF219 (zinc finger protein 219)
- ZNF276 (zinc finger protein 276)
- ZNF350 (zinc finger protein 350)
- ZNF528 (zinc finger protein 528)
- ZNF665 (zinc finger protein 665)
- ZNF749 (zinc finger protein 749)
- ZNF76 (zinc finger protein 76)
